Organism: Homo sapiens
Source: Harmonizome dataset LINCS L1000 CMAP Signatures of Differentially Expressed Genes for Small Molecules
Set type: small molecule perturbation
Association: gene-small molecule associations by differential expression of gene following small molecule perturbation
Measurement: gene expression by L1000 assay

Increased expression (79):
1060P11.3 ABCC3 ACKR3 ADD3 AHR ALDOC ARHGEF3 ARL6IP5 BCL6 C1R C1RL C1S CCL20 CD46 CD55 CDH11 CEMIP CFB CFI CLU CXCL8 CYP51A1 DDIT4 DHCR24 DHCR7
FADS1 FDFT1 FDPS FOXO4 GBP2 GLUL GOLGA8A GOLGA8B GSTM3 HLA-DMA HMGCR HMGCS1 HPGD HSPB8 HTRA1 ICAM1 IDI1 IFITM1 IFITM2 KDM5B LDLR LPIN1 LSS LTBP3 MINDY1
MSMO1 MXRA5 ORAI3 PALLD PAM PBXIP1 PGGHG PIK3IP1 PNRC1 POLD4 PTK2B SAT1 SCD SLC1A1 SLPI SOD2 SQLE SREBF2 SSR4 STXBP2 SULT1A1 TFPI TM7SF2 TPP1 TRIM8
TSC22D3 TSPAN31 TUBA1A YPEL5

Decreased expression (111):
ANP32E, ANPEP, ASF1B, ATAD2, AURKB, BIRC5, BUB1, BZW2, CALM1, CCNA2, CCNE2, CCP110, CD24, CDC20, CDC25A, CDC42, CDC45, CDC6, CDCA3, CDCA4, CDCA8, CDK1, CDKN3, CDT1, CENPU,
CEP55, CTPS1, DBF4, DLGAP5, DNAJC9, DTL, EED, EPHB2, EXO1, EZH2, FANCG, FANCI, FBL, FEN1, FOSL1, FOXM1, GINS1, GINS2, H2AX, HELLS, HERC5, HMGB2, IGHM, LDHB, LMNB1,
LMNB2, LTF, MAD2L1, MCM10, MCM2, MCM3, MCM4, MCM5, MCM6, MCM7, MELK, MKI67, MRTO4, MTHFD1, MYBL1, MYBL2, NCAPG, NCAPG2, NEK2, NUSAP1, PBK, PCLAF, PCNA, PLBD1, PLK1,
POLA2, PRC1, PRIM1, RACGAP1, RAD51, RAD51AP1, RANBP1, RBBP8, RCAN1, RFC2, RFC3, RFC4, RNASEH2A, RRM2, RTN1, RUVBL1, SERPINE1, SNRPB, SPDL1, SPP1, SRM, SRSF7, STMN1, SUV39H1, TACC3,
TMPO, TOP2A, TPX2, TRIP13, TUBG1, UBE2C, UBE2S, USP1, VRK1, YKT6, ZWINT

Gene list: BRD-K50140147_NVP-TAE684_MDAMB231_24_h_3.33_um
